Organism: Homo sapiens
Source: Harmonizome dataset CMAP Signatures of Differentially Expressed Genes for Small Molecules
Set type: small molecule perturbation
Association: gene-small molecule associations by differential expression of gene following small molecule perturbation
Measurement: gene expression by microarray

Increased expression (97):
KRT37, C1orf21, GYPC, WNT16, MTSS2, CACNA1D, HOXD11, SFI1, ZNF155, MMP12, KANSL1L, JAG1, HTR3A, KCNS1, CLEC11A, ZSCAN18, SULT1C2, HNRNPH1, GVINP1, TAT, HHAT, PAOX, RAB40C, MYOZ3, RUNX1,
RBBP9, STAT2, ENTREP2, PRDM14, TSPAN9, NELL2, PCDHB17P, PHF20, FRMD8, PRAMEF11, APOE, TNNT3, DOK4, NUDC, TREM1, KCNK15, LILRB3, COL14A1, EDN3, SWAP70, LMNA, LILRB1, TRPM6, TFEC, USP29,
GYPB, LILRA1, SLC35F6, SC5D, LRRTM2, GPSM3, PTBP3, TMEM212, TRAF3IP3, RGS10, LST1, ARHGEF2, GNG7, PPP1R7, PEX3, CELP, RNASE2, GP1BB, KRT20, GADD45GIP1, IL32, IL2RA, MSI1, DOCK5, ARMCX4,
NRP2, SPAG8, ELN, MBD2, CNOT2, ENTPD1, IL33R, RTN1, MMP11, CYSLTR1, TSKS, PTGER3, KRT19P2, CRYGC, LOC100294391, GAS7, ZNF44, AHNAK, FGL1, PLBD1, ZNF280A, WNT3

Decreased expression (98):
- OTUD3 (OTU deubiquitinase 3)
- CHST2 (carbohydrate sulfotransferase 2)
- AP1AR (adaptor related protein complex 1 associated regulatory protein)
- RAB5B (RAB5B, member RAS oncogene family)
- NFKBIL1 (NFKB inhibitor like 1)
- NDE1 (nudE neurodevelopment protein 1)
- ZNF76 (zinc finger protein 76)
- OVGP1 (oviductal glycoprotein 1)
- ZNF675 (zinc finger protein 675)
- DNAJC28 (DnaJ heat shock protein family (Hsp40) member C28)
- L2HGDH (L-2-hydroxyglutarate dehydrogenase)
- CPSF7 (cleavage and polyadenylation specific factor 7)
- GREB1L (GREB1 like retinoic acid receptor coactivator)
- PTPRE (protein tyrosine phosphatase receptor type E)
- DENND4C (DENN domain containing 4C)
- ASPSCR1 (ASPSCR1 tether for SLC2A4, UBX domain containing)
- MVP (major vault protein)
- ATF7IP2 (activating transcription factor 7 interacting protein 2)
- CXCL3 (C-X-C motif chemokine ligand 3)
- NDRG4 (NDRG family member 4)
- IREB2 (iron responsive element binding protein 2)
- ADGRF1 (adhesion G protein-coupled receptor F1)
- ZNF768 (zinc finger protein 768)
- IFT54 (intraflagellar transport 54)
- INPPL1 (inositol polyphosphate phosphatase like 1)
- OPLAH (5-oxoprolinase, ATP-hydrolysing)
- TRAF6 (TNF receptor associated factor 6)
- MBTD1 (mbt domain containing 1)
- DNAJC17 (DnaJ heat shock protein family (Hsp40) member C17)
- IRF6 (interferon regulatory factor 6)
- PLEKHA6 (pleckstrin homology domain containing A6)
- LYPD3 (LY6/PLAUR domain containing 3)
- SCRN3 (secernin 3)
- HOXA1 (homeobox A1)
- FAAP24 (FA core complex associated protein 24)
- ZNF747 (zinc finger protein 747)
- DDX60 (DExD/H-box helicase 60)
- PAK3 (p21 (RAC1) activated kinase 3)
- SPTBN2 (spectrin beta, non-erythrocytic 2)
- XPNPEP3 (X-prolyl aminopeptidase 3)
- ARL15 (ARF like GTPase 15)
- NME5 (NME/NM23 family member 5)
- LMCD1 (LIM and cysteine rich domains 1)
- ERF (ETS2 repressor factor)
- PLK2 (polo like kinase 2)
- CIRSR (corepressor of RBPJ and splicing regulator)
- NPIPB3 (nuclear pore complex interacting protein family member B3)
- ARHGEF1 (Rho guanine nucleotide exchange factor 1)
- GMEB1 (glucocorticoid modulatory element binding protein 1)
- LGALS3BP (galectin 3 binding protein)
- CEP112 (centrosomal protein 112)
- TMC5 (transmembrane channel like 5)
- XYLT2 (xylosyltransferase 2)
- USP5 (ubiquitin specific peptidase 5)
- PPM1H (protein phosphatase, Mg2+/Mn2+ dependent 1H)
- RPH3AL (rabphilin 3A like (without C2 domains))
- LOC202181
- ADGRG6 (adhesion G protein-coupled receptor G6)
- NT5E (5'-nucleotidase ecto)
- DNAJB14 (DnaJ heat shock protein family (Hsp40) member B14)
- DIP2A (DIP2 acetate--CoA ligase A)
- ABCB8 (ATP binding cassette subfamily B member 8)
- ITGB2 (integrin subunit beta 2)
- ZNF197 (zinc finger protein 197)
- GABPA (GA binding protein transcription factor subunit alpha)
- KCTD15 (potassium channel tetramerization domain containing 15)
- GJC1 (gap junction protein gamma 1)
- DHX38 (DEAH-box helicase 38)
- STAG3L1 (STAG3 cohesin complex component like 1 (pseudogene))
- RPL23AP32 (ribosomal protein L23a pseudogene 32)
- PLXNA3 (plexin A3)
- SUN2 (Sad1 and UNC84 domain containing 2)
- TGIF1 (TGFB induced factor homeobox 1)
- POM121 (POM121 transmembrane nucleoporin)
- SAV1 (salvador family WW domain containing protein 1)
- GIT1 (GIT ArfGAP 1)
- GNL1 (G protein nucleolar 1)
- ABCA7 (ATP binding cassette subfamily A member 7)
- CHD8 (chromodomain helicase DNA binding protein 8)
- IGSF3 (immunoglobulin superfamily member 3)
- HSPA2 (heat shock protein family A (Hsp70) member 2)
- ZBTB39 (zinc finger and BTB domain containing 39)
- CISH (cytokine inducible SH2 containing protein)
- EN2 (engrailed homeobox 2)
- SAYSD1 (SAYSVFN motif domain containing 1)
- AKR1B1 (aldo-keto reductase family 1 member B)
- TBP (TATA-box binding protein)
- POMT2 (protein O-mannosyltransferase 2)
- PRR4 (proline rich 4)
- MAP3K20 (mitogen-activated protein kinase kinase kinase 20)
- RNF125 (ring finger protein 125)
- RAC3 (Rac family small GTPase 3)
- CLEC2B (C-type lectin domain family 2 member B)
- ANP32A-IT1 (ANP32A intronic transcript 1)
- KIAA0319L (KIAA0319 like)
- KIAA0753 (KIAA0753)
- SLC35H1 (solute carrier family 35 member H1)
- HOXB5 (homeobox B5)

Gene list: cefixime-4567
